CPC006 H1299 6H-akt inhibitor iv-10.0
Homo sapiens, Enrichr library LINCS L1000 Chem Pert

Set type: genes differentially expressed after treatment with a drug or compound
Resource: https://clue.io/

Up-regulated or higher (120):
ZP2, CD44, DGCR11, ATP2A3, ZNF821, PCNX1, PUM2, MTMR2, AASS, SASH3, ZNF84, BAG3, POLR1HASP, FLJ42627, JPT2, COMT, MNAT1, CLDN14, FOXJ3, CACNG5, HOMER2, BTBD7, NOP14-AS1, LCN2, PAF1,
CALU, ZNHIT1, HMGN2, ATP2B3, BICD1, SORBS3, DTNA, IL13RA1, BCL7A, ABCC6, ZPBP, BSPRY, IER3IP1, CISH, MARK1, RPL7, HSPH1, FBXL12, ZNF586, NOAZFP, POU5F1P4, DICER1, CCL25, ATP5PO, LAP3,
C11orf71, SLC27A3, EDA, GBX1, DLEC1, ZNF839, UBQLN2, FAM149B1, CMC2, CDH3, SHCBP1L, ALDOB, DNAJC28, XPO7, ELN, PTPN21, CNTN1, ETV5, ZSCAN16, MELK, BATF, FNBP1, CCND3, PHGDH, SYDE1,
ZRSR2, TPI1, CACNG4, ADH5, MAGEB1, DHRS12, L1TD1, HNF4G, RBPJ, ZNF862, NUFIP1, BCLAF1, NOTCH1, NFIB, UTP14A, SEC22B, CETN1, FUBP1, KDM4A, CLIP1, PRCP, CDC27, ZNRF4, BBS7, PPP2R2D,
DSG2, GPR107, PTK2B, PDE4A, NHLRC2, NIPSNAP1, GINS2, RASA1, DISC1, COPZ2, CDC40, ZSCAN12, KLHL21, NREP, ZNF93, CHD8, GNG5, BRWD1, APOOL, FCER1G

Down-regulated or lower (56):
SKP1, CCL5, ASF1A, LSM14A, MTMR7, NMT1, HSPG2, CALM1, ALDOA, ASCC3, AP2S1, TLE6, ATP13A1, PRPF18, CYLD, APEH, CLEC1B, ADRA1A, ALDOB, DAXX, PTPRF, FAM182B, TOMM70, AFF1, FUT9,
ATXN7L1, FBXO9, CNOT4, CAB39, CTTN, ATP5MG, ACTL7A, FABP6, TRAPPC3, LOC100508797, IL16, TBPL1, F3, ACO2, MTERF3, H2BC8, ALDH9A1, CEP97, ACOX1, GATA3, WASHC3, ATG9A, GAR1, FAM234B, SGF29,
KCND3, ADK, ENTPD7, NPEPL1, CXCR5, STK39
